Organism: Rattus norvegicus
Source: Enrichr library DrugMatrix
Set type: genes differentially expressed in rat or human cells and tissues after a compound
Resource: https://ntp.niehs.nih.gov/drugmatrix/

Up-regulated or higher (294):
Acd, Acsl4, Acy1, Adh1c, Adora3, Adprs, Akap17a, Akr1b15, Ammecr1l, Anpep, Anxa5, Ap1ar, Ap2m1, Apoc1, Arfrp1, Arl2bp, Arl8a, Arl8b, Armcx3, Arv1, Asns, Atad3a, Atf3, Atp5mc3, Atp6ap2,
Atp6v0b, Atp6v1a, Atp6v1c1, Atp6v1f, Bax, Bri3, Btbd10, Btf3, C1qbp, Cad, Carhsp1, Casp4, Casp7, Cc2d1b, Ccng1, Cd63, Cdc42, Cdkn1a, Cebpd, Cfl1, Chac1, Chchd4, Ciao2b, Cnn3, Cnppd1,
Commd6, Commd8, Cops4, Cstb, Cth, Ctsl, Cul3, Cycs, Cyp51, Ddi2, Dennd5a, Dgat2, Dnajb9, Dnase2b, Dnttip2, Dohh, Dot1l, Dpm2, Dsp, Dstn, Dusp2, Dusp3, Dynll2, Eef1b2, Eif2s1,
Eif2s2, Eif4e2, Eif4ebp1, Eif5, Epcam, Erlin1, Etf1, Fads1, Fads3, Fam76a, Fbxo6, Fetub, Fkbp1a, Fmnl3, Fosl1, Fth1, G0s2, Gadd45a, Gar1, Gars1, Gdf15, Gdi2, Gfer, Glmp, Glod5,
Gnptg, Gpbp1, Gpnmb, Gpx2, Grn, Gspt1, Gstp1, Gtpbp2, Hbs1l, Hif1a, Hip1r, Hmgcs1, Hmox1, Hsd3b7, Hspa8, Hspb8, Iars1, Idi1, Ifit3, Ifrd1, Ifrd2, Isg20l1, Kansl2, Kcna2, Klf4,
Klf6, Lage3, Lamtor1, Lamtor3, Lars1, Lcn2, Ldha, Lgals3, Litaf, Lmbrd1, LOC100912041, LOC103690178, Lsm14a, Lsm5, Ltv1, Lypla2, Maml3, Manba, Map2k1, Mapk6, Mat2b, Mgat4b, Mknk1, Mmp2, Mrpl17,
Mrpl9, Mrto4, Msmo1, Mthfd2, Mvd, Naxd, Ndufb8, Nifk, Nlgn2, Nme2, Nme6, Nop58, Npc2, Npm1, Nr0b2, Ntmt1, Nupr1, Nxt1, Oasl, Odc1, Olig1, Osbp, Oser1, Osgin1, P2ry2,
Pacc1, Pcbp1, Pck2, Pdcd6, Pdcl3, Pdrg1, Pecr, Pef1, Pelo, Pfdn1, Pgap6, Phb2, Pip4p1, Pitpnb, Pitrm1, Plat, Plin3, Plk2, Plpp5, Pmvk, Pnpla2, Pole4, Popdc2, Ppm1a, Ppp2ca,
Psat1, Psme3, Psph, Ptpn11, Pttg1ip, Pum3, Rab11fip5, Rab21, Rab24, Rab5if, Rab6a, Rack1, Ran, Rbbp6, Rbm3, Rbm8a, RGD1561181, RGD1563521, RGD1565157, Rnh1, Rnps1, Rpl10a, Rpl12, Rpl39, Rpl6,
Rps10, Rps17, Rps19, Rps20, Rps3a, Rps5, Rps8, Rrp7a, Rsad2, Rtcb, Sars1, Sc5d, Secisbp2l, Serpina3c, Sft2d1, Skap2, Slc25a33, Slc38a2, Slc3a2, Slc7a12, Smad5, Smim14, Snx2, Snx5, Sostdc1,
Spns1, Srm, Stbd1, Stk10, Stmn1, Sub1, Sypl1, Tars1, Tbca, Tceal9, Tecpr1, Thada, Timm10, Tln2, Tmbim6, Tmem11, Tmem134, Tmem147, Tmem222, Tmem230, Tmem254, Tmem256, Tollip, Tprg1l, Trappc2l,
Uap1l1, Ube2b, Ube2f, Ube2g2, Use1, Usp18, Vdac2, Vmp1, Vps29, Wars1, Wbp2, Wdr12, Yae1, Yars1, Ybx3, Zc3h15-ps3, Zfp330, Zfp36l2, Zwint

Down-regulated or lower (306):
Abcb6, Acaa2, Acadm, Acadvl, Adi1, Adtrp, Auh, Agrn, Ak3, Akr1a1, Akr7a3, Alb, Alcam, Aldh3a2, Ang, Anp32a, Apcs, Apoa1, Apoe, Arf4, Arhgap8, Arl6ip5, Asgr1, Atp5f1a, Atp5f1c,
Atp5f1d, Atp5mf, Avpr1a, Azgp1, Baat, Babam2, Bcap31, Bmp1, Bnip3l, Bsg, C13h1orf115, C3, C4bpb, Ca3, Calm3, Canx, Cavin3, Cd1d1, Cd74, Cdh1, Cdh17, Cfi, Cideb, Clcc1, Cldn3,
Clu, Cnp, Coa5, Copb2, Cops9, Copz1, Cox17, Cp, Cpb2, Cpn1, Cpne3, Cr1l, Creld2, Csde1, Csrp1, Cxcl1, Cxcl9, Cxxc5, Cyb5a, Cyp1a2, Cyp26b1, Cyp2c22, Cyp2e1, Cyp2f4, Cyp3a18,
Cyp4f6, Decr1, Depp1, Dhrs1, Dio3, Dlc1, Dnajc3, Dpp4, Dram2, Dus1l, Dynll1, Ebpl, Eci3, Egln3, Ehd1, Ei24, Eif3h, Enpp3, Ephx1, Esd, Ethe1, F10, F5, Fabp1, Fabp7,
Fgb, Furin, Gamt, Gbe1, Gc, Gclc, Gclm, Gda, Gldc, Glul, Glyatl2, Gnb1, Gpm6a, Grpel1, Gsta2, Gstm1, Gsta3, Gstt3, Hadh, Hao2, Havcr1, Hmgn1, Hmgn3, Hp, Hrg, Hsd17b6,
HSD3B, Hspa5, Hspe1, Ibsp, Iftap, Ilk, Insig2, Irf1, Itih3, Itm2c, Khk, Pnp, Lamp2, Lamtor2, Lcat, Ldhal1, Lgals8, Lman1, LOC100125365, LOC100910973, LOC120101643, LOC685548, Lrpap1, Lsr, Mal2,
Mgat1, Mgmt, Mgst1, Mif, Mkln1, Mpc1, Mpnd, Mpp1, Mrfap1, Mrpl16, Mrpl18, Mrpl45, Mrps12, Msrb1, Mtarc2, Mxd4, Nap1l4, Ndufa3, Ndufa5, Ndufb10, Ndufb11, Ndufb7, Ndufs7, Nedd4, Nfe2l2,
Nipsnap1, Nipsnap3a, Nme3, Nrep, Ola1, Ostf1, P4hb, Pah, Palm2akap2, Pbld1, Pck1, Pdia3, Pdk1, Pdlim1, Pdlim5, Pgk1, Pgrmc1, Pigr, Pkdcc, Pkp2, Plbd2, Plcg1, Plod1, Ppdpf, Ppfibp1,
Prelid1, Proc, Prps1, Psma1, Psma2, Psma4, Psmb10, Psmb3, Psmb4, Psmd2, Psme1, Psme2, Psme4, Ptgr1, Pyroxd2, Rab11a, Rarres2, Rbbp7, Rbp1, RGD1564906, RGD1565889, Rnase4, Rnf10, Rnls, Rpl10,
Rps11, S100a16, Sdhd, Sec11a, Selenbp1, Selenop, Selenow, Serpina10, Serpina3m, Serpina3n, Serpinb9, Sh3bgr, Slc16a3, Slc22a1, Slc22a18, Slc25a3, Slc39a4, Slc40a1, Slc4a4, Smpd1, Snrpb, Snw1, Sod1, Sod2, Sox4,
Sptbn1, Srd5a1, St3gal6, Stap2, Stard10, Stmp1, Stradb, Sult1a1, Sult1e1, Swi5, Tagln, Tagln2, Tardbp, Tcp1, Tes, Tgm2, Tgoln2, Tm4sf4, Tm9sf1, Tmed9, Tmem14c, Tmem176a, Tmem205, Tmem223, Tmem50a,
Tmpo, Tnfrsf9, Tpt1, Trak2, Tram1, Trap1, Tsc22d1, Tsen34, Tst, Ttc13, Ttn, Tubb4b, Tubb5, Txn1, Ubl3, Ugdh, Ugp2, UGT1A6, Ugt2b15, Uqcrh, Urah, Urod, Usp3, Vps9d1, Vtn,
Wbp1l, Wfdc2, Wsb2, Yipf1, Zfp36l1

Gene list: Tamoxifen-37.5 uM in DMSO-Rat-Primary rat hepatocytes-0.67d
